Gene set: Tazarotene_CHP-212
Species: Homo sapiens
Database: Harmonizome dataset Tahoe Therapeutics Tahoe 100M Perturbation Atlas
Description: Tazarotene perturbation in CHP-212 cell line (Tahoe Therapeutics)
Set type: drug perturbation
Association: gene-drug perturbation associations by differential expression of gene following drug perturbation
Measurement: gene expression by RNA-seq

Increased expression (100):
- AKAP12 (A-kinase anchoring protein 12)
- NRIP1 (nuclear receptor interacting protein 1)
- DPH6 (diphthamine biosynthesis 6)
- GULP1 (GULP PTB domain containing engulfment adaptor 1)
- CD36 (CD36 molecule (CD36 blood group))
- GPC5 (glypican 5)
- LGR5 (leucine rich repeat containing G protein-coupled receptor 5)
- SH3RF1 (SH3 domain containing ring finger 1)
- LIMCH1 (LIM and calponin homology domains 1)
- CD55 (CD55 molecule (Cromer blood group))
- GPRC5A (G protein-coupled receptor class C group 5 member A)
- PHLDA1 (pleckstrin homology like domain family A member 1)
- SPTBN1 (spectrin beta, non-erythrocytic 1)
- CENPF (centromere protein F)
- PRKD1 (protein kinase D1)
- GLI3 (GLI family zinc finger 3)
- DHRS3 (dehydrogenase/reductase 3)
- TENT5A (terminal nucleotidyltransferase 5A)
- ENPP2 (ectonucleotide pyrophosphatase/phosphodiesterase 2)
- PLCB1 (phospholipase C beta 1)
- PLAT (plasminogen activator, tissue type)
- CEMIP (cell migration inducing hyaluronidase 1)
- HIF1A (hypoxia inducible factor 1 subunit alpha)
- MMAB (metabolism of cobalamin associated B)
- GDF15 (growth differentiation factor 15)
- ZBTB20 (zinc finger and BTB domain containing 20)
- ARHGAP26 (Rho GTPase activating protein 26)
- UBA6 (ubiquitin like modifier activating enzyme 6)
- SLC2A13 (solute carrier family 2 member 13)
- SGIP1 (SH3GL interacting endocytic adaptor 1)
- WNT5A (Wnt family member 5A)
- MAP1B (microtubule associated protein 1B)
- ANP32E (acidic nuclear phosphoprotein 32 family member E)
- PCTP (phosphatidylcholine transfer protein)
- PTEN (phosphatase and tensin homolog)
- RARA (retinoic acid receptor alpha)
- OTUD7B (OTU deubiquitinase 7B)
- AOPEP (aminopeptidase O (putative))
- RARB (retinoic acid receptor beta)
- SRPK2 (SRSF protein kinase 2)
- FKBP10 (FKBP prolyl isomerase 10)
- ARHGEF12 (Rho guanine nucleotide exchange factor 12)
- SH3BP5 (SH3 domain binding protein 5)
- CARD16 (caspase recruitment domain family member 16)
- PKP4 (plakophilin 4)
- PLEKHA5 (pleckstrin homology domain containing A5)
- TOP2A (DNA topoisomerase II alpha)
- PAPPA (pappalysin 1)
- FOXP1 (forkhead box P1)
- SYTL3 (synaptotagmin like 3)
- ELK4 (ETS transcription factor ELK4)
- BMERB1 (bMERB domain containing 1)
- KCNK1 (potassium two pore domain channel subfamily K member 1)
- KATNBL1 (katanin regulatory subunit B1 like 1)
- SNX4 (sorting nexin 4)
- HOXD3 (homeobox D3)
- RASSF8 (Ras association domain family member 8)
- SPIRE1 (spire type actin nucleation factor 1)
- MGAT5 (alpha-1,6-mannosylglycoprotein 6-beta-N-acetylglucosaminyltransferase)
- TTC28 (tetratricopeptide repeat domain 28)
- ZNF827 (zinc finger protein 827)
- DIAPH3 (diaphanous related formin 3)
- PTPRR (protein tyrosine phosphatase receptor type R)
- TANC1 (tetratricopeptide repeat, ankyrin repeat and coiled-coil containing 1)
- GAREM1 (GRB2 associated regulator of MAPK1 subtype 1)
- MMS22L (MMS22 like, DNA repair protein)
- GNG2 (G protein subunit gamma 2)
- CTDSPL2 (CTD small phosphatase like 2)
- ANGPT1 (angiopoietin 1)
- DCP1B (decapping mRNA 1B)
- USP9Y (ubiquitin specific peptidase 9 Y-linked)
- PTRH2 (peptidyl-tRNA hydrolase 2)
- IGFBP4 (insulin like growth factor binding protein 4)
- ILKAP (ILK associated serine/threonine phosphatase)
- PBX3 (PBX homeobox 3)
- MAB21L1 (mab-21 like 1)
- UQCC1 (ubiquinol-cytochrome c reductase complex assembly factor 1)
- COL18A1 (collagen type XVIII alpha 1 chain)
- DTWD1 (DTW motif tRNA-uridine aminocarboxypropyltransferase 1)
- BDKRB2 (bradykinin receptor B2)
- PDE8A (phosphodiesterase 8A)
- SCUBE1 (signal peptide, CUB domain and EGF like domain containing 1)
- ZFC3H1 (zinc finger C3H1-type containing)
- HNRNPUL1 (heterogeneous nuclear ribonucleoprotein U like 1)
- PDSS2 (decaprenyl diphosphate synthase subunit 2)
- NCOR2 (nuclear receptor corepressor 2)
- ESYT2 (extended synaptotagmin 2)
- CCNT2 (cyclin T2)
- SMAD3 (SMAD family member 3)
- ZNF791 (zinc finger protein 791)
- CTNNA1 (catenin alpha 1)
- TOPBP1 (DNA topoisomerase II binding protein 1)
- AUH (AU RNA binding methylglutaconyl-CoA hydratase)
- TOP1 (DNA topoisomerase I)
- TMTC2 (transmembrane O-mannosyltransferase targeting cadherins 2)
- ITPKB (inositol-trisphosphate 3-kinase B)
- MTMR10 (myotubularin related protein 10)
- ITPR2 (inositol 1,4,5-trisphosphate receptor type 2)
- NCK1 (NCK adaptor protein 1)
- WDR43 (WD repeat domain 43)

Decreased expression (100):
- VCL (vinculin)
- GAPDH (glyceraldehyde-3-phosphate dehydrogenase)
- NRG1 (neuregulin 1)
- DDX1 (DEAD-box helicase 1)
- HSP90B1 (heat shock protein 90 beta family member 1)
- NALF1 (NALCN channel auxiliary factor 1)
- PTMA (prothymosin alpha)
- VIM (vimentin)
- HSP90AB1 (heat shock protein 90 alpha family class B member 1)
- HSP90AA1 (heat shock protein 90 alpha family class A member 1)
- SYT1 (synaptotagmin 1)
- PTPRD (protein tyrosine phosphatase receptor type D)
- RPS6 (ribosomal protein S6)
- RPL23 (ribosomal protein L23)
- UBR5 (ubiquitin protein ligase E3 component n-recognin 5)
- ZSWIM6 (zinc finger SWIM-type containing 6)
- RPL19 (ribosomal protein L19)
- TRIO (trio Rho guanine nucleotide exchange factor)
- COL1A1 (collagen type I alpha 1 chain)
- EXT1 (exostosin glycosyltransferase 1)
- LSAMP (limbic system associated membrane protein)
- HELZ (helicase with zinc finger)
- FAM13A (family with sequence similarity 13 member A)
- RBMS3 (RNA binding motif single stranded interacting protein 3)
- TPT1 (tumor protein, translationally-controlled 1)
- B2M (beta-2-microglobulin)
- RPL38 (ribosomal protein L38)
- HNRNPA2B1 (heterogeneous nuclear ribonucleoprotein A2/B1)
- ACTG1 (actin gamma 1)
- SLIT2 (slit guidance ligand 2)
- ASH1L (ASH1 like histone lysine methyltransferase)
- FNDC3B (fibronectin type III domain containing 3B)
- TPM1 (tropomyosin 1)
- LRFN5 (leucine rich repeat and fibronectin type III domain containing 5)
- LUC7L3 (LUC7 like 3 pre-mRNA splicing factor)
- TLE4 (TLE family member 4, transcriptional corepressor)
- PRKCA (protein kinase C alpha)
- THSD4 (thrombospondin type 1 domain containing 4)
- HILPDA (hypoxia inducible lipid droplet associated)
- RPL34 (ribosomal protein L34)
- MCL1 (MCL1 apoptosis regulator, BCL2 family member)
- TPM4 (tropomyosin 4)
- NPM1 (nucleophosmin 1)
- RBPJ (recombination signal binding protein for immunoglobulin kappa J region)
- RPLP1 (ribosomal protein lateral stalk subunit P1)
- RPL37A (ribosomal protein L37a)
- NAMPT (nicotinamide phosphoribosyltransferase)
- NUCKS1 (nuclear casein kinase and cyclin dependent kinase substrate 1)
- PABPC1 (poly(A) binding protein cytoplasmic 1)
- COL3A1 (collagen type III alpha 1 chain)
- GBE1 (1,4-alpha-glucan branching enzyme 1)
- FNDC3A (fibronectin type III domain containing 3A)
- SETD5 (SET domain containing 5)
- NAP1L1 (nucleosome assembly protein 1 like 1)
- PTPRK (protein tyrosine phosphatase receptor type K)
- MYH9 (myosin heavy chain 9)
- RPS12 (ribosomal protein S12)
- FMN1 (formin 1)
- HNRNPC (heterogeneous nuclear ribonucleoprotein C)
- SPAG9 (sperm associated antigen 9)
- SMYD3 (SET and MYND domain containing 3)
- CSNK1A1 (casein kinase 1 alpha 1)
- RPS19 (ribosomal protein S19)
- MED13 (mediator complex subunit 13)
- KDM3A (lysine demethylase 3A)
- FNBP1 (formin binding protein 1)
- P4HA1 (prolyl 4-hydroxylase subunit alpha 1)
- PKM (pyruvate kinase M1/2)
- BCAS3 (BCAS3 microtubule associated cell migration factor)
- HNRNPH1 (heterogeneous nuclear ribonucleoprotein H1)
- EIF1 (eukaryotic translation initiation factor 1)
- AGAP1 (ArfGAP with GTPase domain, ankyrin repeat and PH domain 1)
- ST6GALNAC3 (ST6 N-acetylgalactosaminide alpha-2,6-sialyltransferase 3)
- RPS3 (ribosomal protein S3)
- MSI2 (musashi RNA binding protein 2)
- TMSB10 (thymosin beta 10)
- UNC5C (unc-5 netrin receptor C)
- SMURF2 (SMAD specific E3 ubiquitin protein ligase 2)
- RPL26 (ribosomal protein L26)
- ZC3H11A (zinc finger CCCH-type containing 11A)
- ZMYM2 (zinc finger MYM-type containing 2)
- PCBP2 (poly(rC) binding protein 2)
- LINGO2 (leucine rich repeat and Ig domain containing 2)
- CUX1 (cut like homeobox 1)
- RPS2 (ribosomal protein S2)
- LPIN1 (lipin 1)
- RPL12 (ribosomal protein L12)
- PDE4D (phosphodiesterase 4D)
- NIPBL (NIPBL cohesin loading factor)
- NPAS2 (neuronal PAS domain protein 2)
- LMNA (lamin A/C)
- KMT2C (lysine methyltransferase 2C)
- RPS24 (ribosomal protein S24)
- MARCKS (myristoylated alanine rich protein kinase C substrate)
- WSB1 (WD repeat and SOCS box containing 1)
- IER3 (immediate early response 3)
- SQSTM1 (sequestosome 1)
- THBS1 (thrombospondin 1)
- AHNAK (AHNAK nucleoprotein)
- RNF213 (ring finger protein 213)
